Organism: Homo sapiens
Source: Harmonizome dataset NIBR DRUG-seq U2OS MoA Box Gene Expression Profiles
Set type: drug perturbation
Association: gene-drug perturbation associations by differential expression of gene following drug perturbation
Measurement: gene expression by RNA-seq

Increased expression (24):
TMEM258 PGP UXT LSM7 EIF3K UBC RPL35 LGALS1 RPL18A RPS16 FAU PITX1 UPP1 NDUFA11 RPS5 CDC20 RPL28 FES MRPL41 URGCP-MRPS24 MYL6 SNU13 ZNF90 RPL18

Decreased expression (2):
AZIN1 PRTFDC1

Gene list: BE-25-UR78_0.01uM
Dose=0.01uM, Tpca-1, IKK-2 (IKK-beta) Inhibitors targeting CHUK, IKBKB (Novartis, 9903786)
Link: https://pubchem.ncbi.nlm.nih.gov/compound/9903786
